# CPC019 A375 6H-wortmannin-10.0

Organism: Homo sapiens
Source: Enrichr library LINCS L1000 Chem Pert
Set type: genes differentially expressed after treatment with a drug or compound
Resource: https://clue.io/

Up-regulated or higher (108):
- ACTB (actin beta)
- ADCYAP1 (adenylate cyclase activating polypeptide 1)
- AGL (amylo-alpha-1,6-glucosidase and 4-alpha-glucanotransferase)
- AGO2 (argonaute RISC catalytic component 2)
- AKR1C1 (aldo-keto reductase family 1 member C1)
- APOE (apolipoprotein E)
- APPBP2 (amyloid beta precursor protein binding protein 2)
- AQP1 (aquaporin 1 (Colton blood group))
- ARHGEF15 (Rho guanine nucleotide exchange factor 15)
- ARHGEF3 (Rho guanine nucleotide exchange factor 3)
- ARID1A (AT-rich interaction domain 1A)
- ARID5B (AT-rich interaction domain 5B)
- ART1 (ADP-ribosyltransferase 1)
- ATF2 (activating transcription factor 2)
- ATG10 (autophagy related 10)
- ATP1A1 (ATPase Na+/K+ transporting subunit alpha 1)
- ATP2C1 (ATPase secretory pathway Ca2+ transporting 1)
- ATP5F1D (ATP synthase F1 subunit delta)
- AURKA (aurora kinase A)
- B9D2 (B9 domain containing 2)
- BABAM2 (BRISC and BRCA1 A complex member 2)
- BAHCC1 (BAH domain and coiled-coil containing 1)
- BCL2L10 (BCL2 like 10)
- BRS3 (bombesin receptor subtype 3)
- CAB39 (calcium binding protein 39)
- CACNG5 (calcium voltage-gated channel auxiliary subunit gamma 5)
- CALM1 (calmodulin 1)
- CAMK1G (calcium/calmodulin dependent protein kinase IG)
- CAPN10 (calpain 10)
- CBX3 (chromobox 3)
- CCDC106 (coiled-coil domain containing 106)
- CCDC22 (CCC complex scaffolding subunit CCDC22)
- CCND1 (cyclin D1)
- CD4 (CD4 molecule)
- CD47 (CD47 molecule)
- CDC45 (cell division cycle 45)
- CEBPD (CCAAT enhancer binding protein delta)
- CEP72 (centrosomal protein 72)
- CERS4 (ceramide synthase 4)
- CFH (complement factor H)
- CGGBP1 (CGG triplet repeat binding protein 1)
- CHMP1B (charged multivesicular body protein 1B)
- CHRNG (cholinergic receptor nicotinic gamma subunit)
- CLDN7 (claudin 7)
- CLEC4A (C-type lectin domain family 4 member A)
- CNMD (chondromodulin)
- CNPY2 (canopy FGF signaling regulator 2)
- COMMD4 (COMM domain containing 4)
- CRBN (cereblon)
- CTBP1 (C-terminal binding protein 1)
- CXCR3 (C-X-C motif chemokine receptor 3)
- DHRS12 (dehydrogenase/reductase 12)
- DOCK9 (dedicator of cytokinesis 9)
- DPM2 (dolichyl-phosphate mannosyltransferase subunit 2, regulatory)
- ECH1 (enoyl-CoA hydratase 1)
- EIF1AX (eukaryotic translation initiation factor 1A X-linked)
- ELAVL1 (ELAV like RNA binding protein 1)
- ELOVL5 (ELOVL fatty acid elongase 5)
- EPHA3 (EPH receptor A3)
- ERAP1 (endoplasmic reticulum aminopeptidase 1)
- ERG (ETS transcription factor ERG)
- F11R (F11 receptor)
- FAM13B (family with sequence similarity 13 member B)
- GAA (alpha glucosidase)
- GAR1 (GAR1 ribonucleoprotein)
- GCLC (glutamate-cysteine ligase catalytic subunit)
- GNLY (granulysin)
- GPC1 (glypican 1)
- GREM2 (gremlin 2, DAN family BMP antagonist)
- GTF2H2B (general transcription factor IIH subunit 2B (pseudogene))
- GUF1 (GTP binding elongation factor GUF1)
- GZMA (granzyme A)
- HIRA (histone cell cycle regulator)
- HLF (HLF transcription factor, PAR bZIP family member)
- HOXA1 (homeobox A1)
- HOXD1 (homeobox D1)
- HSD17B11 (hydroxysteroid 17-beta dehydrogenase 11)
- KCNN1 (potassium calcium-activated channel subfamily N member 1)
- LDLRAD4 (low density lipoprotein receptor class A domain containing 4)
- MPC2 (mitochondrial pyruvate carrier 2)
- NNT (nicotinamide nucleotide transhydrogenase)
- NOS3 (nitric oxide synthase 3)
- NOSIP (nitric oxide synthase interacting protein)
- NOTCH1 (notch receptor 1)
- NR0B1 (nuclear receptor subfamily 0 group B member 1)
- NR0B2 (nuclear receptor subfamily 0 group B member 2)
- NR1I2 (nuclear receptor subfamily 1 group I member 2)
- NR3C1 (nuclear receptor subfamily 3 group C member 1)
- NRXN3 (neurexin 3)
- PKP3 (plakophilin 3)
- PPARG (peroxisome proliferator activated receptor gamma)
- PRKAG2 (protein kinase AMP-activated non-catalytic subunit gamma 2)
- PSMA7 (proteasome 20S subunit alpha 7)
- PSMB5 (proteasome 20S subunit beta 5)
- PTK2B (protein tyrosine kinase 2 beta)
- RAP1GAP (RAP1 GTPase activating protein)
- SMAD3 (SMAD family member 3)
- SMC1A (structural maintenance of chromosomes 1A)
- SYK (spleen associated tyrosine kinase)
- SYNGR3 (synaptogyrin 3)
- TCERG1 (transcription elongation regulator 1)
- TGFB2 (transforming growth factor beta 2)
- TLCD3A (TLC domain containing 3A)
- UBR5 (ubiquitin protein ligase E3 component n-recognin 5)
- USP22 (ubiquitin specific peptidase 22)
- WASHC3 (WASH complex subunit 3)
- ZNF451 (zinc finger protein 451)
- ZNHIT2 (zinc finger HIT-type containing 2)

Down-regulated or lower (73):
- ACOT7 (acyl-CoA thioesterase 7)
- ADCK2 (aarF domain containing kinase 2)
- AGFG2 (ArfGAP with FG repeats 2)
- AIMP2 (aminoacyl tRNA synthetase complex interacting multifunctional protein 2)
- AKTIP (AKT interacting protein)
- ALDOA (aldolase, fructose-bisphosphate A)
- AOAH (acyloxyacyl hydrolase)
- API5 (apoptosis inhibitor 5)
- ARHGAP25 (Rho GTPase activating protein 25)
- ARSL (arylsulfatase L)
- ASF1A (anti-silencing function 1A histone chaperone)
- ASS1 (argininosuccinate synthase 1)
- BCLAF1 (BCL2 associated transcription factor 1)
- C2 (complement C2)
- CATSPERZ (catsper channel auxiliary subunit zeta)
- CBLB (Cbl proto-oncogene B)
- CD163 (CD163 molecule)
- CD320 (CD320 molecule)
- CFLAR (CASP8 and FADD like apoptosis regulator)
- CHEK2 (checkpoint kinase 2)
- CHRNA4 (cholinergic receptor nicotinic alpha 4 subunit)
- CLUL1 (clusterin like 1)
- COPB2 (coat protein complex I subunit beta 2)
- COX7C (cytochrome c oxidase subunit 7C)
- CPA2 (carboxypeptidase A2)
- CSGALNACT2 (chondroitin sulfate N-acetylgalactosaminyltransferase 2)
- DAXX (death domain associated protein)
- DEFB1 (defensin beta 1)
- DENND6B (DENN domain containing 6B)
- DICER1 (dicer 1, ribonuclease III)
- DNPH1 (2'-deoxynucleoside 5'-phosphate N-hydrolase 1)
- DPP6 (dipeptidyl peptidase like 6)
- DPY19L2P2 (DPY19L2 pseudogene 2)
- EZR (ezrin)
- FAM120A (family with sequence similarity 120 member A)
- FBXL5 (F-box and leucine rich repeat protein 5)
- GABPB1 (GA binding protein transcription factor subunit beta 1)
- GAS7 (growth arrest specific 7)
- GJA8 (gap junction protein alpha 8)
- GP2 (glycoprotein 2)
- GRK6 (G protein-coupled receptor kinase 6)
- GYPB (glycophorin B (MNS blood group))
- HSPH1 (heat shock protein family H (Hsp110) member 1)
- HTR2C (5-hydroxytryptamine receptor 2C)
- HTR3A (5-hydroxytryptamine receptor 3A)
- IGFBP1 (insulin like growth factor binding protein 1)
- IL1R1 (interleukin 1 receptor type 1)
- JMJD7 (jumonji domain containing 7)
- KAZALD1 (Kazal type serine peptidase inhibitor domain 1)
- KIAA0509
- KNOP1 (lysine rich nucleolar protein 1)
- KRT31 (keratin 31)
- LGR5 (leucine rich repeat containing G protein-coupled receptor 5)
- LINC00574 (long independently transcribed non-coding RNA 574)
- LINC01565 (long independently transcribed non-coding RNA 1565)
- NGRN (neugrin, neurite outgrowth associated)
- NRAS (NRAS proto-oncogene, GTPase)
- NRG1 (neuregulin 1)
- NRIP3 (nuclear receptor interacting protein 3)
- OR10J1 (olfactory receptor family 10 subfamily J member 1)
- PARM1 (prostate androgen-regulated mucin-like protein 1)
- PDLIM1 (PDZ and LIM domain 1)
- PIGB (phosphatidylinositol glycan anchor biosynthesis class B)
- POP4 (POP4 ribonuclease P/MRP subunit)
- PPP2R5D (protein phosphatase 2 regulatory subunit B'delta)
- PRKCI (protein kinase C iota)
- PRUNE1 (prune exopolyphosphatase 1)
- SMC4 (structural maintenance of chromosomes 4)
- TAPBPL (TAP binding protein like)
- TDRD3 (tudor domain containing 3)
- TIMM22 (translocase of inner mitochondrial membrane 22)
- VCAN (versican)
- VPS51 (VPS51 subunit of GARP complex)
